Organism: Homo sapiens
Source: KEA3, kinase perturbations GEO library
Content: genes that change after a single kinase is perturbed (GEO study)

Genes (352):
ELF3, S100A4, TNFSF9, PAPPA, LYPD3, SLC16A4, DENND2D, IGFBP3, CRIP1, YPEL3, RAB26, DDIT4L, FAM234A, TMC4, TXNIP, BTG1, QPCT, NR1H3, FBXO32, ECHDC3, DYNLT2B, ARHGAP32, SMIM19, ATOSA, BLVRA,
MYEOV, HTATIP2, ETFDH, CMBL, CLDN8, TMEM205, TMEM175, PLXDC2, ZFP36L1, KRTCAP3, APRT, LIMCH1, EVPL, IL17C, BIN1, TST, HS3ST3A1, LXN, CALB2, EPHX1, MAPK3, CYP24A1, MGST2, SDCBP, FGF2,
CXXC5, BCKDHA, PAM, ALDH3A1, SERPINE2, NPEPL1, CD14, ITGB2, SCOC, ARID5B, GSTK1, CITED2, EXT1, CTXN1, GCNT3, HOXA5, KYNU, S100A7, BNIP3L, GLS, FTH1, BGN, MSRB1, COL8A1, GLB1L2,
LOX, TLR1, GABRE, GSE1, CHCHD10, TRIB1, SEMA3C, AKR1B15, DECR2, CKLF, ACSL1, DBNDD1, NME4, NIPSNAP1, CXADR, SERPINA3, CLIC3, PCOLCE2, NAMPT, CD70, GNE, BCO1, PGD, SLC16A14, CCL20,
BHLHE41, ACY1, BSPRY, FBXL16, GCHFR, ACOX2, IL6, CFD, NICN1, MSLN, CRABP2, WFDC2, VCAN, SLC25A37, DPP7, TCTN1, COXFA4L3, TBL1X, LCP1, LOC644936, NCCRP1, PADI4, TMT1A, PINK1, MFSD1,
ABLIM3, RGCC, HS6ST2, CDC42EP4, ACAA2, SERPINH1, CYB5A, SLC16A5, PTK6, LY6E, PCED1B, DECR1, EPDR1, TYMP, AKR1B1, TNFAIP2, AKR1B10, SLC39A8, FAP, HMGCS2, CAT, FABP4, HBP1, CEBPD, ITM2C,
LGALS7B, SLC27A5, IRX3, GLRB, TNS3, ANKRD33, TCN1, PDK4, CLN3, TEAD2, SLC33A2, SQSTM1, GPNMB, IMPA2, SCARNA9, EPHX4, PPP1R9A, CTSH, NOX5, NINJ1, LEMD1, F12, ACTA2, NUCB1, BRI3,
SLITRK6, ZDHHC4, THNSL2, ATP6V1B1, ABCC2, GDF15, XIST, TSKU, NOL3, LAGE3, POGLUT3, ECH1, CYP4X1, AIF1L, AKR1C2, GBP2, NHERF1, GDPD3, NUP210, ALDH5A1, RPL28, FBP1, GABARAPL1, REPIN1, TMEM187,
ELL3, ERVMER34-1, ARL14, SCARB2, OXR1, LOC93622, RBM47, KRT15, UBE2D4, SYNE4, ATP6V0E2, FERMT2, RRM2B, NAT14, TNNI2, OSR1, RAB40B, TENT5A, DENND11, PCMTD1, NR4A2, PLAC8, CYP1B1, BAMBI, P4HTM,
FTH1P3, PCSK5, SIDT2, ICA1, LAPTM4B, SPOCK1, SEL1L3, MUC1, ASS1, CFB, NMB, RRAS, CD163L1, LRP3, NOA1, CPVL, PDZK1IP1, AKR1C3, CST6, MLLT11, SHROOM3, CSGALNACT1, TM7SF2, EMP3, C1QTNF1,
PLPP2, ROS1, CLDN1, CHD9, LPL, CA9, SERPINB4, CYFIP2, HCFC1R1, ACOT13, TNFRSF11B, SEMA6A, DNAL4, CYBRD1, LCN2, HOXA9, IRX5, UBR5, VSIG10L, STC1, DDIT4, TMEM139, MSRB2, CLCA2, ACKR3,
CTSD, MARCKSL1, ASMTL, TMEM45A, H1-2, ALDH3A2, COX7A1, PNLIPRP3, NQO1, ANGPT1, CYP1A1, ATP5MK, ERRFI1, MIR100HG, MANSC1, DEFB1, PDGFC, VGF, AZGP1, AKR1C4, KRT80, SETD6, NCOA7, NUPR1, KRCC1,
MGP, ZFPM1, SH3PXD2B, ZNF581, NOTCH3, OSGIN2, TRAPPC6A, RAP1GAP, TMEM42, SPTSSA, MXD4, SRGN, C5orf46, TRIM2, HSPA1B, S100P, PTOV1, ARK2C, CA2, NME3, VASN, ZNF428, DIO2, ANPEP, CDC42EP5,
ABCC3, WNT5A, CYBA, CHURC1, IDH2, PSCA, COBL, BCL6, KRT24, FXYD3, HOXA10, CES1, PLCXD3, CELSR3, RERG, RARRES1, KLHL24, NET1, SNCAIP, MAFB, BAIAP2L2, ABCB6, TRIB2, GCLC, ZFP90,
CHDH, PLAAT3

Set: ATR KD HUMAN GSE54268 SAMPLE 691
